Organism: Rattus norvegicus
Source: Enrichr library DrugMatrix
Set type: genes differentially expressed in rat or human cells and tissues after a compound
Resource: https://ntp.niehs.nih.gov/drugmatrix/

Up-regulated or higher (306):
Hnrnpk, Ndufb10, P4hb, Cox14, Selenof, Plpp7, Chkb, Psmb7, Hspe1, Gask1b, Park7, Igfbp5, Icam2, Tgm2, Xirp1, Rpl39, Mrps23, H1f0, Sparcl1, C13h1orf115, Tarbp2, Cpt1b, Vegfa, Fhl2, Depp1,
Camk1, Pde4b, Smarcd3, Ttc19, Ehd2, Atp5f1d, Agrn, Tnfsf12, Ndufa5, Slc25a4, Herpud1, Uqcrh, Mfge8, Ctbp1, Hipk2, Rps6, Armc10, Phpt1, Eif3h, Cav1, Akr1b1, Usp14, Cdk19, Raly, Wipf1,
Ubqln4, Tigar, Fos, Decr1, LOC690109, Oxa1l, Ccn2, Tcp1, Tomm22, Mrpl53, Atp5pb, Ldha, Hmgn3, Zfp36l1, Wls, Cltc, Zfx, Plec, Calm3, Nrep, Hsbp1, Gfm1, Loxl1, Vdac2, Hspb7,
Rpl29, Ddx27, Jun, Dlat, Ctla2a, Lamp1, Mcee, Inpp5a, Casq1, Hspb8, Cops9, Mrpl42, Psma4, Mmrn2, Ppp2r1b, Rpsa, S100a4, Rmi1, Sh3bgr, Fgf9, Rhoc, Atp5mf, Ptcd3, Mfn1, Alas1,
Lsm12, Tmem65, Hddc3, Tspan12, Tceal9, Uqcrc2, Ccl5, Rpl6, Rps11, Ngdn, Prodh1, Csrp3, Hacd1, Rnf7, Thbs4, Schip1, Spink8, Acadm, Slc6a8, Maf1, Sds, Slu7, Dennd5a, Sec11a, Egr1,
Fmc1, Rtn1, Scn1b, Coq3, Dusp11, Acad8, Enc1, Snx3, Per1, Mrps33, Gtf2h5, Trappc2l, Slc48a1, Ppp2ca, Hadhb, Grpel1, Niban2, Lamtor2, Micos10, Serpinh1, Bmal1, Polr2f, Maged2, Pccb, Snrpel1,
Dhrs7c, Camk2n1, Mpst, Csde1, Nme1, Cfl1, Vamp5, Cox18, Tmed9, RGD1561181, Timm17a, Timm13, Vim, Ywhah, Cryab, Mrpl15, Timm8a1, Myadm, Kgd4, Popdc2, Pdcd6ip, Ppif, Cpt2, Atf3, G0s2,
Pmp22, Slc35f5, Ccdc80, Atp5po, Tmem14c, Stmn1, Folr1, HIAT1, Tmed7, Eif4a1, Hand1, Lmo4, Id3, Nexn, Bola3, Akt2, Col6a3, Myh9, Cycs, Pcsk6, Klf4, Sptbn1, Lmcd1, Timm10, Clic2,
Srsf5, Cs, Hk1, Smim7, Rab5if, Gclm, Xpo1, Tagln2, Fem1b, Rock2, Fmnl3, Marcks, Pdlim1, Dstn, Rps17, Egln1, Sulf2, Casq2, Ndrg4, Prdx1, Adamts1, C19h1orf198, Pnrc1, Rnasek, Arf4,
Hopx, Calm2, Col4a1, Mcrip2, Tceal8, Luc7l2, Srsf11, Pdlim3, Egln3, Fam162a, Atp5f1a, Dynll1, Adgre5, Bola1, LOC120101643, Fez2, Arap1, Shank3, Il2rg, Phlda3, Ppa1, Tfrc, Phlda1, Rps19, Mrpl18,
Tbca, Sorbs2, Gabarap, Glod5, Slc4a1ap, Pdk4, Postn, Fkbp1a, Apoo, Tubb4b, Cyp51, Mybpc3, Hnrnpm, Armcx3, Aqp7, Ldhal1, Mdh2, Wsb2, Rtl8a, Myl3, Txn1, Vps25, Phb2, Tmed2, Acaa2,
Pon2, Tppp3, Cdk1, Anxa1, Rnpep, Stard7, Kdelr1, Bri3, Ltap1, Rbbp7, Ppp1cb, Abra, Ccng1, Esd, Adprhl1, Btg2, Rpl10a, Tjp1, Ttc1, Sod2, Slc25a3, Rbp1, Rps15, Col6a1, Akt1,
Hadh, Gpr21, Nme2, Arf5, Txnip, Sdhb

Down-regulated or lower (294):
Ndufb11, Sf3b2, Mfn2, Hibadh, Paics, St3gal5, Trex1, Pts, Emc10, Mylk3, Pdcl3, Slc6a18, Pyroxd2, Ints14, Nfe2l1, Alas2, Smad5, Dcn, Fbxo11, Phldb1, Tsc22d4, Furin, Tspan3, Chst10, Baat,
Rps20, Pde4dip, Card19, Gpc1, Sparc, Gnb1, Ndufaf8, Eef1b2, Sorbs1, Ciapin1, Lmod2, Dpp7, Rpl10, Tacr1, Ccnd2, Cox5a, Optn, Suclg1, Nipsnap1, Rps8, Mrps27, Araf, Ece1, Rrad, Cox19,
Txlnb, Sgcb, Taldo1, Perp, Dnpep, Hspa5, Wdr13, Pln, Capn15, Swi5, Cbr4, Rgs5, Psme1, Kmt2b, Ucp2, Pgm2, Psme4, Scn4a, Ndufb7, Ibsp, Tpm1, Pigu, Ywhag, Mbd3, Vdac3,
Kansl2, Eln, Bzw2, Rhot1, Fermt2, Rnase4, Pbx3, Pkig, Bpnt1, Plekhf1, Igfbp6, Acadvl, Ldhd, Gpx3, Doc2g, Arhgap21, Man2c1, Dffa, Clpx, Kcnt1, Clu, Sdcbp, Bag6, Ybx3, Lias,
Emc2, Coa5, Pdp1, Mgp, Dusp2, Banf1, Ndufs2, Rpl23, Rab29, Wdr45, Ptp4a3, Ndufb5, Cidea, Tuba1b, Nedd4, Smpd1, Cavin1, Acadl, Inhbe, Ptpn11, Dars1, Uqcc2, Ube2g2, Nptxr, Cavin3,
Osbp, Sts, Pnpla2, Rraga, Rexo4, Ldhb, Cd74, Cox10, Ntmt1, Atp5mc3, Eef1g, Ankfy1, Dapk1, Ypel3, Pgap6, Ddc, Mrfap1, Gja1, Src, Lman1, Clk3, Gstp1, Map1a, Tnni3k, Trap1,
Tmcc2, Cmtr1, Nrbp2, Ube2b, Zbtb7a, Ca3, Trnt1, Hltf, Ybx1, Bckdhb, Ndufs7, Aoc3, Idh3g, Fabp4, Mrps5, Pnrc2, Tpm2, Gbe1, Dst, Pgk1, Dlc1, Mrpl28, Ucp1, Gnpat, Tmem38a,
Btf3, Rnf10, Klf9, Prph, Psmc2, Arl2bp, Rela, Amfr, Nit1, Tnni3, Cox7b, Aldh16a1, Sod1, Mtus1, Tpt1, Macrod1, Hhatl, Slpi, Fbxo9, Mat2b, Mdh1, Tbpl1, Kat2b, Tcp11l2, Mrps35,
Oxnad1, Rmnd5a, Hbs1l, Cul3, Atp6v1c1, Cspg4, Prcc, Plpp3, Sesn1, Jup, Ddit4l, Ca14, Ehd4, Ppp1r18, Dab2ip, Napa, Tmem11, Tmem134, Selenop, Pklr, Ckm, Hmga2, Isg20l1, Eif4g2, Dsp,
Npc2, Usp33, Sert1, Trappc2, Hrc, Tmbim6, Xpo7, Mrpl45, Samm50, Zeb1, Hspb6, Atp5f1c, Fth1, Adamtsl4, Pcsk7, Hrg, Cox7a2l, Gsta2, Tmem147, Tmem126a, Dus1l, Ldb3, Atp1b1, Anp32e, Etfb,
Anapc5, Ndufb8, Tsc22d1, Fech, Commd8, Usp28, Iqsec2, Mgat3, Lamtor1, Zfp330, Tent4b, Serf2, Ddi2, Cd36, Mvk, Echs1, Ccni, Ube2z, Stat3, Fbxw5, Pabir1, Lrpap1, Cisd1, Cipc, Cox8b,
Ttc13, Ivd, Fam120a, Ppp1r14c, Kcna2, Ugp2, Khk, Actn2, Cpd, Psma6, Grn, Ppp1r3c, Zfand6, Pole4, Rai14, Ppp4r3a, Nudt3, Rybp, Tle5

Set: Clemastine-5.4 mg/kg in CMC-Rat-Heart-3d
